# BRD-A70155556_NP-001236_HT29_24.0_h_40.0_um

Organism: Homo sapiens
Source: Harmonizome dataset LINCS L1000 CMAP Signatures of Differentially Expressed Genes for Small Molecules
Set type: small molecule perturbation
Association: gene-small molecule associations by differential expression of gene following small molecule perturbation
Measurement: gene expression by L1000 assay

Increased expression (76):
1060P11.3 ACAT2 ACKR3 ACLY ADGRG1 ALDOC AMIGO2 ARG2 ARHGEF7 ARMCX1 ASS1 BEX4 CAMK2N1 CAST CD9 CDC42BPA CHGB CPB1 CPE CYP1B1 CYP51A1 DBI DEPP1 DHCR24 DHCR7
EBP EFNB2 FADS1 FADS2 FADS3 FASN FDFT1 FDPS GAGE3 GAS1 GSTA1 HLA-B HMGCR HMGCS1 IDH1 IDI1 INHBA INSIG1 IRS2 JUND LDLR LSS MEOX2 MGLL MSMO1
NPTX2 NSDHL OSBPL10 PANK3 PEG10 PLEKHM1 RCAN2 RGCC SC5D SCD SERPINB2 SLC25A1 SLC2A6 SLC5A3 SLC6A8 SQLE SREBF2 STXBP1 TM7SF2 TMEM97 TRIB3 TRIM13 TUBB2A VCAN ZNF395
ZSCAN18

Decreased expression (16):
- ANXA3 (annexin A3)
- ARG1 (arginase 1)
- CA2 (carbonic anhydrase 2)
- CDC42 (cell division cycle 42)
- CSGALNACT1 (chondroitin sulfate N-acetylgalactosaminyltransferase 1)
- CYBA (cytochrome b-245 alpha chain)
- EIF1AX (eukaryotic translation initiation factor 1A X-linked)
- EPCAM (epithelial cell adhesion molecule)
- GPRC5A (G protein-coupled receptor class C group 5 member A)
- RGS1 (regulator of G protein signaling 1)
- RGS10 (regulator of G protein signaling 10)
- SLPI (secretory leukocyte peptidase inhibitor)
- SMC1A (structural maintenance of chromosomes 1A)
- TSPAN4 (tetraspanin 4)
- UBE2E1 (ubiquitin conjugating enzyme E2 E1)
- UGT2B28 (UDP glucuronosyltransferase family 2 member B28)
